Organism: Homo sapiens
Source: Enrichr library Old CMAP
Set type: genes differentially expressed after treatment with a drug or compound
Resource: http://www.broadinstitute.org/cmap/

Up-regulated or higher (100):
- ADPRM (ADP-ribose/CDP-alcohol diphosphatase, manganese dependent)
- ANKRA2 (ankyrin repeat family A member 2)
- APOLD1 (apolipoprotein L domain containing 1)
- ARID4A (AT-rich interaction domain 4A)
- ATF7IP (activating transcription factor 7 interacting protein)
- ATXN3 (ataxin 3)
- BTG1 (BTG anti-proliferation factor 1)
- C1QTNF3 (C1q and TNF related 3)
- CALCOCO1 (calcium binding and coiled-coil domain 1)
- CALHM2 (calcium homeostasis modulator family member 2)
- CCDC28A (coiled-coil domain containing 28A)
- CCNG2 (cyclin G2)
- CDC25C (cell division cycle 25C)
- CDC42BPA (CDC42 binding protein kinase alpha)
- CDK3 (cyclin dependent kinase 3)
- CFLAR (CASP8 and FADD like apoptosis regulator)
- CIRBP (cold inducible RNA binding protein)
- CLBA1 (clathrin binding box of aftiphilin containing 1)
- COQ8A (coenzyme Q8A)
- CSNK1E (casein kinase 1 epsilon)
- CUL7 (cullin 7)
- ENTPD4 (ectonucleoside triphosphate diphosphohydrolase 4)
- ERMAP (erythroblast membrane associated protein (Scianna blood group))
- ETV5 (ETS variant transcription factor 5)
- FAS (Fas cell surface death receptor)
- FBXO9 (F-box protein 9)
- FSCN1 (fascin actin-bundling protein 1)
- GRB7 (growth factor receptor bound protein 7)
- H2AC6 (H2A clustered histone 6)
- H2BC21 (H2B clustered histone 21)
- H2BC5 (H2B clustered histone 5)
- H3C10 (H3 clustered histone 10)
- H3C2 (H3 clustered histone 2)
- HBP1 (HMG-box transcription factor 1)
- HLCS (holocarboxylase synthetase)
- HSD17B11 (hydroxysteroid 17-beta dehydrogenase 11)
- ICA1 (islet cell autoantigen 1)
- ING4 (inhibitor of growth family member 4)
- INPP5K (inositol polyphosphate-5-phosphatase K)
- IRS2 (insulin receptor substrate 2)
- KATNB1 (katanin regulatory subunit B1)
- KDM3A (lysine demethylase 3A)
- KLF5 (KLF transcription factor 5)
- KLHL24 (kelch like family member 24)
- KLHL25 (kelch like family member 25)
- LIN37 (lin-37 DREAM MuvB core complex component)
- MARF1 (meiosis regulator and mRNA stability factor 1)
- MARK4 (microtubule affinity regulating kinase 4)
- MC1R (melanocortin 1 receptor)
- MFAP3 (microfibril associated protein 3)
- MXD3 (MAX dimerization protein 3)
- MYL6 (myosin light chain 6)
- MYOF (myoferlin)
- NEDD9 (neural precursor cell expressed, developmentally down-regulated 9)
- NEK9 (NIMA related kinase 9)
- NFKBIL1 (NFKB inhibitor like 1)
- NUDT13 (nudix hydrolase 13)
- OVGP1 (oviductal glycoprotein 1)
- PAIP2B (poly(A) binding protein interacting protein 2B)
- PARD6B (par-6 family cell polarity regulator beta)
- PATJ (PATJ crumbs cell polarity complex component)
- PBXIP1 (PBX homeobox interacting protein 1)
- PCDHA6 (protocadherin alpha 6)
- PDE4DIP (phosphodiesterase 4D interacting protein)
- PILRB (paired immunoglobin like type 2 receptor beta)
- PLCB1 (phospholipase C beta 1)
- PNRC1 (proline rich nuclear receptor coactivator 1)
- PQBP1 (polyglutamine binding protein 1)
- PSD4 (pleckstrin and Sec7 domain containing 4)
- PTCH1 (patched 1)
- PTK6 (protein tyrosine kinase 6)
- RAB40B (RAB40B, member RAS oncogene family)
- RBM19 (RNA binding motif protein 19)
- RECQL5 (RecQ like helicase 5)
- RGS10 (regulator of G protein signaling 10)
- RIN2 (Ras and Rab interactor 2)
- RPL35A (ribosomal protein L35a)
- RPS6KA5 (ribosomal protein S6 kinase A5)
- SAV1 (salvador family WW domain containing protein 1)
- SH2B1 (SH2B adaptor protein 1)
- SLC41A3 (solute carrier family 41 member 3)
- SMAD3 (SMAD family member 3)
- SMARCA4 (SWI/SNF related BAF chromatin remodeling complex subunit ATPase 4)
- SPSB3 (splA/ryanodine receptor domain and SOCS box containing 3)
- STON1 (stonin 1)
- TCP11L1 (t-complex 11 like 1)
- TMEM254 (transmembrane protein 254)
- TNFSF9 (TNF superfamily member 9)
- TRPV1 (transient receptor potential cation channel subfamily V member 1)
- TXNIP (thioredoxin interacting protein)
- WLS (Wnt ligand secretion mediator)
- XDH (xanthine dehydrogenase)
- YIF1B (Yip1 interacting factor homolog B, membrane trafficking protein)
- YPEL5 (yippee like 5)
- ZC3H7B (zinc finger CCCH-type containing 7B)
- ZER1 (zyg-11 related cell cycle regulator)
- ZKSCAN1 (zinc finger with KRAB and SCAN domains 1)
- ZNF10 (zinc finger protein 10)
- ZNF350 (zinc finger protein 350)
- ZNF446 (zinc finger protein 446)

Down-regulated or lower (100):
MARCHF3, ACTR3B, AEN, AMIGO2, ARHGEF10L, ASTE1, C1GALT1C1, CAMKMT, CAPN15, CBR1, CCDC86, CCND3, CEBPG, CHAC1, CHORDC1, CHST7, CLN6, CORO1A, CYP27B1, DDA1, DHX16, DNAJA1, EFHD2, EHD3, ENO2,
ERCC6L, EXOSC9, FABP5, FAM30A, FKBP14, FLJ22184, FOXRED2, FSTL3, FXN, GHR, GJA1, HAUS6, HOMER1, HSPA2, HSPH1, IER3, IRF6, ITGA5, ITPKB, KCNN4, LGALSL, LRFN4, MAST3, MED15, MLLT11,
MNX1, MRM1, MRPL46, MRTO4, MYD88, NOP2, P2RY2, P2RY6, PFAS, PHLDA2, PIAS3, PISD, PLEKHO1, PMM2, POR, PP14571, PRKX, PRMT7, PTS, PUM3, RABL3, RAI14, RBM38, RIPPLY3, RPS6KA4,
RRP15, SALL2, SGK1, SH2D4A, SLC25A22, SLC25A32, SLC39A14, SLC3A2, SLC7A5, SMCO4, SMPD2, SMYD5, SPAG1, STEEP1, SUSD4, SYT17, TIMM50, TLCD3A, TRAPPC11, TRIM5, UAP1L1, UBQLN4, URB2, XYLT2, ZNF331

Gene list: LY-294002-1661
